Gene set: Imiquimod (maleate)_SW 900
Species: Homo sapiens
Database: Harmonizome dataset Tahoe Therapeutics Tahoe 100M Perturbation Atlas
Description: Imiquimod (maleate) perturbation in SW 900 cell line (Tahoe Therapeutics)
Set type: drug perturbation
Association: gene-drug perturbation associations by differential expression of gene following drug perturbation
Measurement: gene expression by RNA-seq

Increased expression (100):
NAMPT, PTGS2, HIF1A, ZNF292, FNDC3B, UBR5, MAP4K4, RBPJ, CD109, RNF145, NPM1, RICTOR, PTK2, GBE1, HELZ, SUCO, WAC, TFG, MCTP2, ETNK1, COPA, UBA6, TPR, CENPF, EPS8,
KMT2E, ERO1A, PLOD2, OGA, KMT2C, FAM13A, AHR, GOLGA4, SPTBN1, NRIP1, NUP58, PPP2R2A, MKI67, CDC73, TXNRD1, TRIO, HSP90AB1, PRRC2C, YME1L1, MYH9, PPFIBP1, SEC23A, TBC1D8, TOP2A, RUNX2,
TENT2, GPCPD1, JMJD1C, NEK7, DSCAM, ZFAND3, ABCA1, ARID4B, DST, PTPN14, FNBP1, PUM2, PTPN12, CAB39, CTNNB1, MAP3K5, PTBP3, P4HA1, RAB1A, FHIP1A, ETV6, SLTM, TMEM156, PRELID2, ADD3,
MIS18BP1, MAP3K2, HUWE1, SNX9, RTN4, TPM3, KDM5B, H1-0, BIRC6, CLINT1, DHX9, LCORL, DHX15, MARCHF6, OSMR, ERBIN, TM9SF3, PAN3, BTAF1, XPO1, ZC3H11A, DLG1, SMOX, ZFR, ELL2

Decreased expression (100):
- NRG1 (neuregulin 1)
- GAPDH (glyceraldehyde-3-phosphate dehydrogenase)
- FN1 (fibronectin 1)
- TMSB10 (thymosin beta 10)
- HMGA2 (high mobility group AT-hook 2)
- HLA-B (major histocompatibility complex, class I, B)
- HSP90B1 (heat shock protein 90 beta family member 1)
- CYP1B1 (cytochrome P450 family 1 subfamily B member 1)
- FTL (ferritin light chain)
- PTMA (prothymosin alpha)
- INTS6 (integrator complex subunit 6)
- S100A6 (S100 calcium binding protein A6)
- MT2A (metallothionein 2A)
- TPT1 (tumor protein, translationally-controlled 1)
- NDRG1 (N-myc downstream regulated 1)
- AEBP2 (AE binding protein 2)
- IFI27 (interferon alpha inducible protein 27)
- ACTG1 (actin gamma 1)
- SQSTM1 (sequestosome 1)
- RPL35A (ribosomal protein L35a)
- VCL (vinculin)
- HSPA5 (heat shock protein family A (Hsp70) member 5)
- RPL26 (ribosomal protein L26)
- VIM (vimentin)
- MRPS6 (mitochondrial ribosomal protein S6)
- SLC5A3 (solute carrier family 5 member 3)
- RPL31 (ribosomal protein L31)
- RPS24 (ribosomal protein S24)
- RPL9 (ribosomal protein L9)
- STC2 (stanniocalcin 2)
- SOX4 (SRY-box transcription factor 4)
- PALLD (palladin, cytoskeletal associated protein)
- CD55 (CD55 molecule (Cromer blood group))
- RPLP1 (ribosomal protein lateral stalk subunit P1)
- LMNA (lamin A/C)
- RPL23 (ribosomal protein L23)
- EGR1 (early growth response 1)
- FTH1 (ferritin heavy chain 1)
- RPL37A (ribosomal protein L37a)
- CANX (calnexin)
- RPL34 (ribosomal protein L34)
- LRRC23 (leucine rich repeat containing 23)
- IFI6 (interferon alpha inducible protein 6)
- LIMCH1 (LIM and calponin homology domains 1)
- PLCB1 (phospholipase C beta 1)
- LOC102724023 (glutamine amidotransferase class 1 domain containing 3B)
- RPS19 (ribosomal protein S19)
- SERPINE2 (serpin family E member 2)
- IGFBP3 (insulin like growth factor binding protein 3)
- RASAL2 (RAS protein activator like 2)
- SCD (stearoyl-CoA desaturase)
- B2M (beta-2-microglobulin)
- SLC35F3 (solute carrier family 35 member F3)
- RPS29 (ribosomal protein S29)
- ZSWIM6 (zinc finger SWIM-type containing 6)
- HLA-A (major histocompatibility complex, class I, A)
- RPS20 (ribosomal protein S20)
- SEMA4A (semaphorin 4A)
- RPS6 (ribosomal protein S6)
- TENM4 (teneurin transmembrane protein 4)
- ZFP36L1 (ZFP36 like 1 zinc finger CCCH-type)
- S100A10 (S100 calcium binding protein A10)
- RPS8 (ribosomal protein S8)
- TMSB4X (thymosin beta 4 X-linked)
- RPL38 (ribosomal protein L38)
- RPS27 (ribosomal protein S27)
- RABGEF1 (RAB guanine nucleotide exchange factor 1)
- CALR (calreticulin)
- CTSD (cathepsin D)
- RPS25 (ribosomal protein S25)
- RNF213 (ring finger protein 213)
- DNAH5 (dynein axonemal heavy chain 5)
- HMGA1 (high mobility group AT-hook 1)
- RPL36 (ribosomal protein L36)
- RPL37 (ribosomal protein L37)
- GNAS (GNAS complex locus)
- RACK1 (receptor for activated C kinase 1)
- EIF1 (eukaryotic translation initiation factor 1)
- SFTPA2 (surfactant protein A2)
- S100A9 (S100 calcium binding protein A9)
- RPL12 (ribosomal protein L12)
- LOX (lysyl oxidase)
- IER3 (immediate early response 3)
- LOC112694756 (uncharaterized LOC112694756)
- CDH11 (cadherin 11)
- RPS21 (ribosomal protein S21)
- RPS23 (ribosomal protein S23)
- RPL28 (ribosomal protein L28)
- ARF1 (ARF GTPase 1)
- SFRP1 (secreted frizzled related protein 1)
- TFPI2 (tissue factor pathway inhibitor 2)
- LOXL2 (lysyl oxidase like 2)
- POTEF (POTE ankyrin domain family member F)
- HSP90AA1 (heat shock protein 90 alpha family class A member 1)
- SOX5 (SRY-box transcription factor 5)
- AHRR (aryl hydrocarbon receptor repressor)
- RPS12 (ribosomal protein S12)
- RAI14 (retinoic acid induced 14)
- RPS3 (ribosomal protein S3)
- IGFBP5 (insulin like growth factor binding protein 5)
